Organism: Homo sapiens
Source: Harmonizome dataset LINCS L1000 CMAP Signatures of Differentially Expressed Genes for Small Molecules
Set type: small molecule perturbation
Association: gene-small molecule associations by differential expression of gene following small molecule perturbation
Measurement: gene expression by L1000 assay

Increased expression (18):
TNC, MMP1, RAP1GAP, MOK, FCGBP, APOA2, AZGP1, 1060P11.3, TUSC3, ALB, ZNF395, HLA-DRA, DDX3Y, CD74, TUBB2A, RNASE1, AQP3, ANPEP

Decreased expression (20):
AGR2, ALDH2, ANOS1, DCN, DYNLT3, EGFR, IGFBP3, LUM, MET, MID1, MMP7, NR1D2, OLFM4, PALLD, PLBD1, RGS2, SFRP4, SMAD7, SOX9, TMEM176B

Gene list: BRD-K66198023_losartan_VCAP_24.0_h_10.0_um
